CPC020 PC3 6H-BRD-A83124583-10.0
Homo sapiens, Enrichr library LINCS L1000 Chem Pert

Set type: genes differentially expressed after treatment with a drug or compound
Resource: https://clue.io/

Up-regulated or higher (104):
A4GALT AASS ABCA1 ABCA4 ADAM11 ADAM23 ADH5 AKAP8L AKAP9 ALDOB AMACR AMT AMZ2 ANK1 ANKRD12 ANP32A ANXA2P1 AP2S1 APEH APOC4 APOE ARHGEF6 ARID1A ASRGL1 ASS1
ATP6V1E1 BAG4 BEX4 BRCA2 BSPRY BTN3A3 C11ORF48 C2CD5 CAPRIN1 CASKIN2 CASP1 CAT CCL25 CCR3 CD81 CDHR1 CDT1 CLEC16A CLN3 COL8A2 CPA4 CTF1 DBH DCUN1D4 DDX23
DICER1 DMWD DVL1 EDEM1 EP300 EPOR ERG ERGIC3 ERLIN1 EZH2 FLNA FLT1 FNBP1 GABRB3 GINS3 GLRA3 GRID2 HLTF HNF4G HOMER2 HSP90B1 HSPH1 HTR3A IGHM IRS4
JUN KIAA0753 KIF5C LOXL1 MAIP1 MAPRE3 MELK MPC2 NOLC1 NOSIP NPHP4 NREP PHGDH POLD4 PTK2B PTPRC RGS9 RITA1 SLC27A3 SMC1A SMNDC1 STIMATE SYNGR3 TMEM258 UBE2C
UBE3B UBQLN2 WASHC3 ZNF586

Down-regulated or lower (101):
- ACSBG1 (acyl-CoA synthetase bubblegum family member 1)
- AFM (afamin)
- AGPAT1 (1-acylglycerol-3-phosphate O-acyltransferase 1)
- AIF1 (allograft inflammatory factor 1)
- AIMP2 (aminoacyl tRNA synthetase complex interacting multifunctional protein 2)
- ALG6 (ALG6 alpha-1,3-glucosyltransferase)
- ARHGDIB (Rho GDP dissociation inhibitor beta)
- ARID5B (AT-rich interaction domain 5B)
- ASMT (acetylserotonin O-methyltransferase)
- ATF1 (activating transcription factor 1)
- ATP2A3 (ATPase sarcoplasmic/endoplasmic reticulum Ca2+ transporting 3)
- BAD (BCL2 associated agonist of cell death)
- BICD1 (BICD cargo adaptor 1)
- BPIFA1 (BPI fold containing family A member 1)
- CAPNS1 (calpain small subunit 1)
- CCL5 (C-C motif chemokine ligand 5)
- CCND3 (cyclin D3)
- CD164 (CD164 molecule)
- CD47 (CD47 molecule)
- CDC42 (cell division cycle 42)
- CHIC2 (cysteine rich hydrophobic domain 2)
- COPS7B (COP9 signalosome subunit 7B)
- COPS8 (COP9 signalosome subunit 8)
- COX7A2 (cytochrome c oxidase subunit 7A2)
- COX7B (cytochrome c oxidase subunit 7B)
- CRHR2 (corticotropin releasing hormone receptor 2)
- CYP2A7P1 (cytochrome P450 family 2 subfamily A member 7 pseudogene 1)
- DAXX (death domain associated protein)
- DHRS2 (dehydrogenase/reductase 2)
- DNAJB1 (DnaJ heat shock protein family (Hsp40) member B1)
- DRD2 (dopamine receptor D2)
- EHMT1 (euchromatic histone lysine methyltransferase 1)
- EPB41L2 (erythrocyte membrane protein band 4.1 like 2)
- EYA2 (EYA transcriptional coactivator and phosphatase 2)
- GPR161 (G protein-coupled receptor 161)
- GPR88 (G protein-coupled receptor 88)
- GRK3 (G protein-coupled receptor kinase 3)
- GZMK (granzyme K)
- HESX1 (HESX homeobox 1)
- HLA-DMA (major histocompatibility complex, class II, DM alpha)
- HMBS (hydroxymethylbilane synthase)
- HPCAL4 (hippocalcin like 4)
- HROB (homologous recombination factor with OB-fold)
- HSPA13 (heat shock protein family A (Hsp70) member 13)
- ID4 (inhibitor of DNA binding 4)
- IDH1 (isocitrate dehydrogenase (NADP(+)) 1)
- IPO9 (importin 9)
- ITCH (itchy E3 ubiquitin protein ligase)
- KCND3 (potassium voltage-gated channel subfamily D member 3)
- KIAA0509
- KNG1 (kininogen 1)
- KRT31 (keratin 31)
- LAMC3 (laminin subunit gamma 3)
- LHCGR (luteinizing hormone/choriogonadotropin receptor)
- LINC01565 (long independently transcribed non-coding RNA 1565)
- LRBA (LPS responsive beige-like anchor protein)
- LSM14A (LSM14A mRNA processing body assembly factor)
- LSR (lipolysis stimulated lipoprotein receptor)
- MAPKAPK2 (MAPK activated protein kinase 2)
- MPP3 (MAGUK p55 scaffold protein 3)
- NCAPD3 (non-SMC condensin II complex subunit D3)
- NENF (neudesin neurotrophic factor)
- NOS3 (nitric oxide synthase 3)
- NUP210 (nucleoporin 210)
- ODR4 (odr-4 GPCR localization factor homolog)
- OXCT1 (3-oxoacid CoA-transferase 1)
- P4HA2 (prolyl 4-hydroxylase subunit alpha 2)
- PGGT1B (protein geranylgeranyltransferase type I subunit beta)
- PGRMC1 (progesterone receptor membrane component 1)
- POLR1HASP (POLR1H antisense, pseudogene)
- PSME2 (proteasome activator subunit 2)
- RNASEH2A (ribonuclease H2 subunit A)
- SEC61A2 (SEC61 translocon subunit alpha 2)
- SNTB2 (syntrophin beta 2)
- SNX27 (sorting nexin 27)
- SPAG7 (sperm associated antigen 7)
- SPINK2 (serine peptidase inhibitor Kazal type 2)
- STAT5B (signal transducer and activator of transcription 5B)
- TPI1 (triosephosphate isomerase 1)
- TRAPPC6A (trafficking protein particle complex subunit 6A)
- ZNF783 (zinc finger protein 783)
- ZNF787 (zinc finger protein 787)
- ZNF79 (zinc finger protein 79)
- ZNF821 (zinc finger protein 821)
- ZNF83 (zinc finger protein 83)
- ZNF839 (zinc finger protein 839)
- ZNF84 (zinc finger protein 84)
- ZNF862 (zinc finger protein 862)
- ZNF91 (zinc finger protein 91)
- ZNF93 (zinc finger protein 93)
- ZNHIT1 (zinc finger HIT-type containing 1)
- ZNHIT2 (zinc finger HIT-type containing 2)
- ZNHIT3 (zinc finger HIT-type containing 3)
- ZNHIT6 (zinc finger HIT-type containing 6)
- ZP2 (zona pellucida glycoprotein 2)
- ZPBP (zona pellucida binding protein)
- ZSCAN12 (zinc finger and SCAN domain containing 12)
- ZSCAN16 (zinc finger and SCAN domain containing 16)
- ZSCAN18 (zinc finger and SCAN domain containing 18)
- ZYX (zyxin)
- ZZEF1 (zinc finger ZZ-type and EF-hand domain containing 1)
